Ponatinib_SNU-1
Homo sapiens, Harmonizome dataset Tahoe Therapeutics Tahoe 100M Perturbation Atlas

Ponatinib perturbation in SNU-1 cell line (Tahoe Therapeutics)

Set type: drug perturbation
Association: gene-drug perturbation associations by differential expression of gene following drug perturbation
Measurement: gene expression by RNA-seq

Increased expression (100):
PDE4B PABPC1 HSP90B1 TPT1 LPP GNPDA1 ZEB1 HNRNPA1 LDHA ERO1A ANXA1 HDAC9 FLNB RPL13A ENO1 CACNB4 RPS8 CALR CANX RBMS3 PDE10A PPP1R15A NAP1L1 GOLGA4 GAPDH
ZMIZ1 VCL SPTBN1 GSE1 GLI2 RPL35A NAV2 EEF1G GLI3 CENPF EEF2 HSP90AB1 TRERF1 CALU HSPB1 ZNF292 MKI67 MYL6 TGFBR3 PFN1 HMGA1 RPL26 MDM2 TJP1 FAT1
PCBP2 CD47 FBLN2 GANAB AHNAK CLIP2 CUX1 FNDC3B GNB1 CTBP2 B3GALT1 ARHGEF10 RPS3 TPM4 SEMA3A GFPT1 UNC13A CALM2 RPS13 ANLN FOXP1 NUCKS1 BMP10 SSBP2 TAC4
NFIA RRBP1 TPD52 PFKFB4 SON LOXL3 P4HB TOP2A VDAC3 RPL23 JUN DLG1 SEC24D HNRNPH1 RPL7A HSPA8 MEIS2 RPS12 SGMS2 MYO1E UBAP2L ASPH NUFIP2 SET FUBP1

Decreased expression (100):
PDE4D, PKM, SCD, ANK2, TXNRD1, ADAM10, RTN4, DOCK3, SLC7A11, ITGB1, ZBTB20, RBM39, CCNL1, GARS1, HSP90AA1, RPLP1, IMMP2L, MEF2A, NFE2L2, ZFAND3, CCND1, PPP2R2A, SHC1, TEAD1, S100A6,
CMSS1, ROCK1, PRELID2, USP34, CDC42BPA, RNF145, QKI, RPS6, SRRM2, BTAF1, MACROD2, IARS1, GBE1, MATR3, ADAM9, JMJD1C, CDC73, ELOVL5, DDX17, TSC22D2, SOX6, TMEM41B, ASAP1, MINDY2, CNOT4,
SMYD3, GSK3B, NPM1, TBC1D5, PTMA, NUP58, TAS2R14, PNRC1, WDR43, EIF4G3, MAN1A2, ASNS, LOC112694756, VPS13B, ARL15, XRN1, MIPOL1, PSAT1, ACAP2, BTBD9, EGFR, PARD3B, FBXL17, LUC7L3, WAC,
LUC7L2, TCERG1, RHEB, PHLDA1, OLA1, SPIDR, CELF1, SQSTM1, CARD16, ATP9B, ARB2A, IFI16, ZBTB38, SNX13, RPL14, TBL1XR1, ITFG1, B2M, SLC38A2, RPL4, DNAJB14, PITPNB, CLASP2, UHMK1, ARL5B
